# BRD-A49680073_Cucurbitacin I_HA1E_6.0_h_10.0_um

Organism: Homo sapiens
Source: Harmonizome dataset LINCS L1000 CMAP Signatures of Differentially Expressed Genes for Small Molecules
Set type: small molecule perturbation
Association: gene-small molecule associations by differential expression of gene following small molecule perturbation
Measurement: gene expression by L1000 assay

Increased expression (74):
- 1060P11.3
- ACP5 (acid phosphatase 5, tartrate resistant)
- ASNS (asparagine synthetase (glutamine-hydrolyzing))
- ASS1 (argininosuccinate synthase 1)
- BAG3 (BAG cochaperone 3)
- C14orf132 (chromosome 14 open reading frame 132)
- C1QA (complement C1q A chain)
- C5AR1 (complement C5a receptor 1)
- CA2 (carbonic anhydrase 2)
- CADM1 (cell adhesion molecule 1)
- CBS (cystathionine beta-synthase)
- CD14 (CD14 molecule)
- CD163 (CD163 molecule)
- CD36 (CD36 molecule (CD36 blood group))
- CDKN1A (cyclin dependent kinase inhibitor 1A)
- CEBPB (CCAAT enhancer binding protein beta)
- CHAC1 (ChaC glutathione specific gamma-glutamylcyclotransferase 1)
- CHI3L1 (chitinase 3 like 1)
- CHST1 (carbohydrate sulfotransferase 1)
- CLEC2B (C-type lectin domain family 2 member B)
- DDIT3 (DNA damage inducible transcript 3)
- DDIT4 (DNA damage inducible transcript 4)
- DNAJB1 (DnaJ heat shock protein family (Hsp40) member B1)
- EIF5A (eukaryotic translation initiation factor 5A)
- FHL1 (four and a half LIM domains 1)
- FMOD (fibromodulin)
- FOXO4 (forkhead box O4)
- FTH1 (ferritin heavy chain 1)
- GAGE3
- GLUL (glutamate-ammonia ligase)
- GNAI1 (G protein subunit alpha i1)
- GNAS (GNAS complex locus)
- HK2 (hexokinase 2)
- HMOX1 (heme oxygenase 1)
- HSPA1A (heat shock protein family A (Hsp70) member 1A)
- HSPA6 (heat shock protein family A (Hsp70) member 6)
- IFRD1 (interferon related developmental regulator 1)
- KLF4 (KLF transcription factor 4)
- LPAR2 (lysophosphatidic acid receptor 2)
- LYPD1 (LY6/PLAUR domain containing 1)
- MAFB (MAF bZIP transcription factor B)
- MAPKAPK5 (MAPK activated protein kinase 5)
- ME1 (malic enzyme 1)
- MXI1 (MAX interactor 1, dimerization protein)
- NCAM1 (neural cell adhesion molecule 1)
- NEAT1 (nuclear paraspeckle assembly transcript 1)
- NIBAN1 (niban apoptosis regulator 1)
- NUPR1 (nuclear protein 1, transcriptional regulator)
- PCK2 (phosphoenolpyruvate carboxykinase 2, mitochondrial)
- PDGFRB (platelet derived growth factor receptor beta)
- PMAIP1 (phorbol-12-myristate-13-acetate-induced protein 1)
- PPP1R3C (protein phosphatase 1 regulatory subunit 3C)
- RGCC (regulator of cell cycle)
- S100A8 (S100 calcium binding protein A8)
- S100A9 (S100 calcium binding protein A9)
- SAT1 (spermidine/spermine N1-acetyltransferase 1)
- SLC2A10 (solute carrier family 2 member 10)
- SLC7A11 (solute carrier family 7 member 11)
- SLC7A7 (solute carrier family 7 member 7)
- SLCO4A1 (solute carrier organic anion transporter family member 4A1)
- SLPI (secretory leukocyte peptidase inhibitor)
- SOX11 (SRY-box transcription factor 11)
- SQSTM1 (sequestosome 1)
- SST (somatostatin)
- TDO2 (tryptophan 2,3-dioxygenase)
- TPP1 (tripeptidyl peptidase 1)
- TRIB3 (tribbles pseudokinase 3)
- TRPS1 (transcriptional repressor GATA binding 1)
- TSC22D3 (TSC22 domain family member 3)
- VSIG4 (V-set and immunoglobulin domain containing 4)
- WARS1 (tryptophanyl-tRNA synthetase 1)
- WFDC1 (WAP four-disulfide core domain 1)
- WIF1 (Wnt inhibitory factor 1)
- XIST (X inactive specific transcript)

Decreased expression (53):
CEACAM5 DCK ZBTB18 RCAN1 GADD45B CXCL14 CD59 ADAMTS1 EFEMP1 DDX10 AMD1 IGHM HERC6 SORL1 RARRES1 GRWD1 RPIA MATN2 FABP5 MARCKSL1 HOXA10 RPS4Y1 RAI14 SOX4 SRPX
IGFBP3 DST CCNE2 GPX1 INSIG1 MS4A1 CCND1 DLC1 SFN TNFAIP8 TIMM13 RBM3 CCL19 NT5DC2 TM4SF1 FTO SYNCRIP F2RL1 PLAC8 IER3 TSPAN8 MOK ACAT1 IMPDH2 HOXC6
SPRR1A SMAD3 TACSTD2
